CCDC86
Homo sapiens, Harmonizome dataset CM4AI KOLF21J CRISPRi Gene Perturbation Atlas

coiled-coil domain containing 86.  (NCBI Entrez Gene Database, 79080)

Set type: gene perturbation
Association: gene-gene perturbation associations by differential expression of gene A following perturbation of gene B
Measurement: gene expression by RNA-seq

Increased expression (258):
FER1L6, PPBP, SYBU, NOXO1, HYAL1, NME8, OSBPL5, LRRC55, GHRL, KCNJ3, LYVE1, SMIM10L2B, GABRA1, DDIT4L, SLC46A1, MYT1L, COL20A1, CD7, ZC3H11A, SELPLG, NYAP1, MYO7B, SPOCK2, CLEC12A, FGF22,
SLC26A3, ALOX15, FAM86B1, FBXO6, CEP19, BRICD5, MUC20, ENGASE, STOML1, GRIN2C, REM2, IKZF1, FAM181B, TNFSF9, DERL3, ZNF263, SLC22A6, C8orf74, DPPA3, C11orf87, C16orf89, FGFR1, ARSI, RDH12, TMEM71,
TNS4, GLRA3, PKN3, OR6A2, CCNE2, TRIM47, CFAP54, ELAC1, SPDYE10, AHNAK2, DPP4, ATRIP, SLC2A9, LEAP2, BATF3, TRIM34, NBPF10, BDKRB2, RAB36, AP1G2, RASD2, CCER2, CLDN15, TSBP1, TAFA1,
GBA1, WASHC1, CCDC191, GUCY1B1, MYL11, MINDY1, H1-1, OTOA, SAPCD1, FKBP2, TSPAN1, SPATC1, STAC3, TLR3, PPIL6, C1orf167, GLYCTK, ITK, LGALS7B, MLPH, POMC, DDX60L, PTGFRN, ZNF438, PITPNM1,
UBXN1, TFEB, TUBA4B, GDF6, PGA5, GLIPR1L1, GSC, OVOL1, CLDN20, RASAL1, C1QL3, CFTR, AMY2B, PRRT4, PRB1, DGKI, CYP46A1, JAKMIP1, KLF5, IL20RB, DEFB4A, SLC6A11, CDH12, IRGM, NRIP3,
DHH, ALS2CL, NTF4, ZNF841, FAM222A, KIF6, EFCAB5, JMJD4, ECE2, STAB2, EDNRA, CTF1, HHAT, PSD, SMKR1, ERICH6, RGS13, SLC13A3, CST7, KLK8, ILDR1, MSR1, NOTCH4, INSL3, INSL6,
BCL9, KCNA3, LAMB2, GDPGP1, ADRA2B, TMEM255B, SLC17A6, ZNF831, SNAP91, ANAPC2, LYPD5, LHX2, BEAN1, APOBEC2, CRYBA1, TF, EPHA8, TSLIG3C, SIGLEC15, PLAC8, GPR62, ADGRD2, OR4D1, ZNF497, RPL36AL,
ASAH2B, ARL6IP4, SGMS2, TSKS, FGF19, BIN2, POTEI, OR14A2, GALNT5, KCNH2, AOC1, OR2H2, SHBG, SAP25, ZNF311, GPATCH11, PARP15, NTNG2, KCNK13, SHISA3, SLITRK4, ZBBX, MAGEC3, EYA4, SH2D4B,
CYGB, WAS, ALDH1L2, FGF8, CMTM5, KCNC1, LAG3, SULT2B1, PSTPIP1, ADIRF, KANK4, ICAM4, CORIN, CSPG5, PSD4, LIG4, EPO, FAAH2, ADO, LUC7L3, RAP2C, PRDM16, TMEM187, LRRTM1, APOBEC3B,
XK, TXNIP, TMEM74B, SPICP3, EPAS1, APBA1, EIF2S2, SPR, CORO2A, PCSK5, TXN2, ATP5MC2, H4C4, REV1, EIF3F, SLC1A1, CLDN4, ARHGEF5, ZBTB25, DRG2, ZNF787, DCAF13, PAIP2B, FBXO21, TSC22D3,
VPS26C, EYS, BTAF1, NHSL1, MLF2, NUCKS1, SLC75A1, RFLNB

Decreased expression (136):
- PGM2 (phosphoglucomutase 2)
- METTL22 (methyltransferase 22, Kin17 lysine)
- ELK1 (ETS transcription factor ELK1)
- TPM4 (tropomyosin 4)
- TNFRSF8 (TNF receptor superfamily member 8)
- MTERF1 (mitochondrial transcription termination factor 1)
- ORAI2 (ORAI calcium release-activated calcium modulator 2)
- TUBB6 (tubulin beta 6 class V)
- MPPE1 (metallophosphoesterase 1)
- NUDT7 (nudix hydrolase 7)
- OGG1 (8-oxoguanine DNA glycosylase)
- ATP8B3 (ATPase phospholipid transporting 8B3)
- PJA1 (praja ring finger ubiquitin ligase 1)
- LARP6 (La ribonucleoprotein 6, translational regulator)
- TBL3 (transducin beta like 3)
- GRM3 (glutamate metabotropic receptor 3)
- SHKBP1 (SH3KBP1 binding protein 1)
- DHX32 (DEAH-box helicase 32 (putative))
- RBM38 (RNA binding motif protein 38)
- TSNARE1 (t-SNARE domain containing 1)
- SPHK2 (sphingosine kinase 2)
- CHDH (choline dehydrogenase)
- MPI (mannose phosphate isomerase)
- CAMSAP2 (calmodulin regulated spectrin associated protein family member 2)
- GFOD1 (Gfo/Idh/MocA-like oxidoreductase domain containing 1)
- STRIP1 (striatin interacting protein 1)
- ADM (adrenomedullin)
- MON1B (MON1 vesicular trafficking associated B)
- SAMD13 (sterile alpha motif domain containing 13)
- SFT2D3 (SFT2 domain containing 3)
- OTUD1 (OTU deubiquitinase 1)
- FAM13B (family with sequence similarity 13 member B)
- CENPX (centromere protein X)
- NKAPD1 (NKAP domain containing 1)
- MARF1 (meiosis regulator and mRNA stability factor 1)
- RXYLT1 (ribitol xylosyltransferase 1)
- CEP15 (centrosomal protein 15)
- IDE (insulin degrading enzyme)
- INAFM2 (InaF motif containing 2)
- SYK (spleen associated tyrosine kinase)
- RSPO4 (R-spondin 4)
- MEGF9 (multiple EGF like domains 9)
- IAH1 (isoamyl acetate hydrolyzing esterase 1 (putative))
- RMP24 (ribonuclease MRP subunit p24)
- ZRANB1 (zinc finger RANBP2-type containing 1)
- PCOLCE (procollagen C-endopeptidase enhancer)
- RPS17 (ribosomal protein S17)
- RPS15 (ribosomal protein S15)
- CALCB (calcitonin related polypeptide beta)
- PRSS12 (serine protease 12)
- DRC2 (dynein regulatory complex subunit 2)
- TACO1 (translational activator of cytochrome c oxidase I)
- LRRC37A3 (leucine rich repeat containing 37 member A3)
- C2orf81 (chromosome 2 open reading frame 81)
- PRH1 (proline rich protein HaeIII subfamily 1)
- CHURC1 (churchill domain containing 1)
- SYN2 (synapsin II)
- HEG1 (heart development protein with EGF like domains 1)
- ACOT11 (acyl-CoA thioesterase 11)
- ZFPM1 (zinc finger protein, FOG family member 1)
- RFC5 (replication factor C subunit 5)
- COQ4 (coenzyme Q4)
- PCDH10 (protocadherin 10)
- INTS12 (integrator complex subunit 12)
- RRP1 (ribosomal RNA processing 1)
- RAN (RAN, member RAS oncogene family)
- TARS2 (threonyl-tRNA synthetase 2, mitochondrial)
- CPLX2 (complexin 2)
- NSUN3 (NOP2/Sun RNA methyltransferase 3)
- CUEDC1 (CUE domain containing 1)
- NAA20 (N-alpha-acetyltransferase 20, NatB catalytic subunit)
- ATP7B (ATPase copper transporting beta)
- PIK3C2B (phosphatidylinositol-4-phosphate 3-kinase catalytic subunit type 2 beta)
- CDH8 (cadherin 8)
- TFIP11 (tuftelin interacting protein 11)
- EFHC1 (EF-hand domain containing 1)
- SETMAR (SET and mariner transposase domain methyltransferase)
- SAP130 (Sin3A associated protein 130)
- SFI1 (SFI1 centrin binding protein)
- AMT (aminomethyltransferase)
- HECTD4 (HECT domain E3 ubiquitin protein ligase 4)
- RPP21 (ribonuclease P subunit p21)
- RNPS1 (RNA binding protein with serine rich domain 1)
- ST13 (ST13 Hsp70 interacting protein)
- NCKIPSD (NCK interacting protein with SH3 domain)
- DYNLL2 (dynein light chain LC8-type 2)
- PXDN (peroxidasin)
- REPS1 (RALBP1 associated Eps domain containing 1)
- RHBDD3 (rhomboid domain containing 3)
- DMTF1 (cyclin D binding myb like transcription factor 1)
- SCHIP1 (schwannomin interacting protein 1)
- TTLL1 (TTL family tubulin polyglutamylase complex subunit L1)
- SMOC2 (SPARC related modular calcium binding 2)
- AP2B1 (adaptor related protein complex 2 subunit beta 1)
- ARHGAP35 (Rho GTPase activating protein 35)
- HK1 (hexokinase 1)
- CEP170 (centrosomal protein 170)
- KATNAL1 (katanin catalytic subunit A1 like 1)
- PPIH (peptidylprolyl isomerase H)
- APEH (acylaminoacyl-peptide hydrolase)
- ZNF433 (zinc finger protein 433)
- ARHGEF4 (Rho guanine nucleotide exchange factor 4)
- ENSA (endosulfine alpha)
- ARFGEF2 (ARF guanine nucleotide exchange factor 2)
- SEC61A2 (SEC61 translocon subunit alpha 2)
- TLCD1 (TLC domain containing 1)
- GPN1 (GPN-loop GTPase 1)
- ZIK1 (zinc finger protein interacting with K protein 1)
- LMBR1L (limb development membrane protein 1 like)
- LGI4 (leucine rich repeat LGI family member 4)
- ANKDD1A (ankyrin repeat and death domain containing 1A)
- PLEKHB2 (pleckstrin homology domain containing B2)
- ARID4B (AT-rich interaction domain 4B)
- STAP2 (signal transducing adaptor family member 2)
- CCDC192 (coiled-coil domain containing 192)
- MED8 (mediator complex subunit 8)
- H4C9 (H4 clustered histone 9)
- STK24 (serine/threonine kinase 24)
- SRR (serine racemase)
- ZDHHC4 (zDHHC palmitoyltransferase 4)
- TMEM143 (transmembrane protein 143)
- LTBP3 (latent transforming growth factor beta binding protein 3)
- LPCAT4 (lysophosphatidylcholine acyltransferase 4)
- NOL12 (nucleolar protein 12)
- XDH (xanthine dehydrogenase)
- ECRG4 (ECRG4 augurin precursor)
- LAMC2 (laminin subunit gamma 2)
- ARFRP1 (ARF related protein 1)
- SMS (spermine synthase)
- GARRE1 (granule associated Rac and RHOG effector 1)
- PSMB4 (proteasome 20S subunit beta 4)
- HMGB3 (high mobility group box 3)
- RGS6 (regulator of G protein signaling 6)
- CHKA (choline kinase alpha)
- RANGAP1 (Ran GTPase activating protein 1)
- NAV1 (neuron navigator 1)
